# dexamethasone-1396

Organism: Homo sapiens
Source: Harmonizome dataset CMAP Signatures of Differentially Expressed Genes for Small Molecules
Set type: small molecule perturbation
Association: gene-small molecule associations by differential expression of gene following small molecule perturbation
Measurement: gene expression by microarray

Increased expression (100):
- DUS2 (dihydrouridine synthase 2)
- MTRF1L (mitochondrial translation release factor 1 like)
- UNC93B1 (unc-93B1 regulator of TLR signaling)
- TSC22D3 (TSC22 domain family member 3)
- ZBTB16 (zinc finger and BTB domain containing 16)
- AREG (amphiregulin)
- C2CD2L (C2CD2 like)
- USF2 (upstream transcription factor 2, c-fos interacting)
- PIP4K2B (phosphatidylinositol-5-phosphate 4-kinase type 2 beta)
- RASSF4 (Ras association domain family member 4)
- CBX6 (chromobox 6)
- GBA1LP (glucosylceramidase beta 1 like, pseudogene)
- NUDT4 (nudix hydrolase 4)
- DCAF15 (DDB1 and CUL4 associated factor 15)
- PER1 (period circadian regulator 1)
- AKAP13 (A-kinase anchoring protein 13)
- CCNG2 (cyclin G2)
- PLIN2 (perilipin 2)
- BAZ2A (bromodomain adjacent to zinc finger domain 2A)
- TLR2 (toll like receptor 2)
- FKBP5 (FKBP prolyl isomerase 5)
- WDR13 (WD repeat domain 13)
- TMBIM1 (transmembrane BAX inhibitor motif containing 1)
- GLS (glutaminase)
- PCSK6 (proprotein convertase subtilisin/kexin type 6)
- MMACHC (metabolism of cobalamin associated C)
- PECAM1 (platelet and endothelial cell adhesion molecule 1)
- TCF3 (transcription factor 3)
- SMG9 (SMG9 nonsense mediated mRNA decay factor)
- CNOT4 (CCR4-NOT transcription complex subunit 4)
- TCF7L2 (transcription factor 7 like 2)
- TREM1 (triggering receptor expressed on myeloid cells 1)
- IL1R2 (interleukin 1 receptor type 2)
- PRR14 (proline rich 14)
- PTPRCAP (protein tyrosine phosphatase receptor type C associated protein)
- VPS13D (vacuolar protein sorting 13 homolog D)
- FN1 (fibronectin 1)
- GTF3C1 (general transcription factor IIIC subunit 1)
- MAFF (MAF bZIP transcription factor F)
- SUGP1 (SURP and G-patch domain containing 1)
- PAX1 (paired box 1)
- ULK1 (unc-51 like autophagy activating kinase 1)
- CCNF (cyclin F)
- TMT1A (thiol methyltransferase 1A)
- APOC2 (apolipoprotein C2)
- MT1H (metallothionein 1H)
- CELF2 (CUGBP Elav-like family member 2)
- NCLN (nicalin)
- KLF9 (KLF transcription factor 9)
- CXCR4 (C-X-C motif chemokine receptor 4)
- ACSL1 (acyl-CoA synthetase long chain family member 1)
- MT1HL1 (metallothionein 1H like 1)
- KLF13 (KLF transcription factor 13)
- FLT3 (fms related receptor tyrosine kinase 3)
- TNFSF13 (TNF superfamily member 13)
- IRS2 (insulin receptor substrate 2)
- CD163 (CD163 molecule)
- PLEC (plectin)
- NCF1C (neutrophil cytosolic factor 1C (pseudogene))
- SDC2 (syndecan 2)
- ZNF335 (zinc finger protein 335)
- MT1X (metallothionein 1X)
- CLTCL1 (clathrin heavy chain like 1)
- PSD4 (pleckstrin and Sec7 domain containing 4)
- ZNF74 (zinc finger protein 74)
- TAF12 (TATA-box binding protein associated factor 12)
- IL13RA1 (interleukin 13 receptor subunit alpha 1)
- CCL20 (C-C motif chemokine ligand 20)
- FOXN2 (forkhead box N2)
- SPOCK1 (SPARC (osteonectin), cwcv and kazal like domains proteoglycan 1)
- ARVCF (ARVCF delta catenin family member)
- MAFB (MAF bZIP transcription factor B)
- DNAJB12 (DnaJ heat shock protein family (Hsp40) member B12)
- ERCC2 (ERCC excision repair 2, TFIIH core complex helicase subunit)
- POR (cytochrome p450 oxidoreductase)
- PLPPR3 (phospholipid phosphatase related 3)
- RHOH (ras homolog family member H)
- CD300A (CD300a molecule)
- CWF19L1 (CWF19 like cell cycle control factor 1)
- PSTPIP2 (proline-serine-threonine phosphatase interacting protein 2)
- FOSL1 (FOS like 1, AP-1 transcription factor subunit)
- RYK (receptor like tyrosine kinase)
- APAF1 (apoptotic peptidase activating factor 1)
- DUSP1 (dual specificity phosphatase 1)
- RAB4B (RAB4B, member RAS oncogene family)
- QTRT1 (queuine tRNA-ribosyltransferase catalytic subunit 1)
- ADORA3 (adenosine A3 receptor)
- GLUL (glutamate-ammonia ligase)
- TPST1 (tyrosylprotein sulfotransferase 1)
- INSR (insulin receptor)
- EMC1 (ER membrane protein complex subunit 1)
- GRK6 (G protein-coupled receptor kinase 6)
- GGA1 (golgi associated, gamma adaptin ear containing, ARF binding protein 1)
- DDX54 (DEAD-box helicase 54)
- SAT1 (spermidine/spermine N1-acetyltransferase 1)
- NFKBIA (NFKB inhibitor alpha)
- HEMK1 (HemK methyltransferase 1, mitochondrial release factors N(5)-glutamine)
- TRIM62 (tripartite motif containing 62)
- CPD (carboxypeptidase D)
- NCR2 (natural cytotoxicity triggering receptor 2)

Decreased expression (99):
- ABHD3 (abhydrolase domain containing 3, phospholipase)
- ACADM (acyl-CoA dehydrogenase medium chain)
- ACTL6A (actin like 6A)
- ACYP2 (acylphosphatase 2)
- AGL (amylo-alpha-1,6-glucosidase and 4-alpha-glucanotransferase)
- AP1B1 (adaptor related protein complex 1 subunit beta 1)
- ASAP1-IT1 (ASAP1 intronic transcript 1)
- ATAD2B (ATPase family AAA domain containing 2B)
- ATP8B1 (ATPase phospholipid transporting 8B1)
- B3GNT1
- BAHD1 (bromo adjacent homology domain containing 1)
- BEX1 (brain expressed X-linked 1)
- C1D (C1D nuclear receptor corepressor)
- CCL2 (C-C motif chemokine ligand 2)
- CDKN2AIP (CDKN2A interacting protein)
- CETN3 (centrin 3)
- CHORDC1 (cysteine and histidine rich domain containing 1)
- CKAP2 (cytoskeleton associated protein 2)
- CNNM3 (cyclin and CBS domain divalent metal cation transport mediator 3)
- CRY1 (cryptochrome circadian regulator 1)
- CSGALNACT2 (chondroitin sulfate N-acetylgalactosaminyltransferase 2)
- CTSG (cathepsin G)
- CYTIP (cytohesin 1 interacting protein)
- DAPP1 (dual adaptor of phosphotyrosine and 3-phosphoinositides 1)
- DENND1B (DENN domain containing 1B)
- DLD (dihydrolipoamide dehydrogenase)
- DLEU2 (deleted in lymphocytic leukemia 2)
- E2F8 (E2F transcription factor 8)
- ECT2 (epithelial cell transforming 2)
- ENTR1 (endosome associated trafficking regulator 1)
- EPM2AIP1 (EPM2A interacting protein 1)
- FAM3C (FAM3 metabolism regulating signaling molecule C)
- FBXL4 (F-box and leucine rich repeat protein 4)
- FBXO5 (F-box protein 5)
- FPGT (fucose-1-phosphate guanylyltransferase)
- FTH1P5 (ferritin heavy chain 1 pseudogene 5)
- GCLM (glutamate-cysteine ligase modifier subunit)
- GIN1 (gypsy retrotransposon integrase 1)
- GNG3 (G protein subunit gamma 3)
- IL2RB (interleukin 2 receptor subunit beta)
- ISOC1 (isochorismatase domain containing 1)
- LACTB2 (lactamase beta 2)
- LGR4 (leucine rich repeat containing G protein-coupled receptor 4)
- LMNB1 (lamin B1)
- LRRC37A2 (leucine rich repeat containing 37 member A2)
- MAN2B2 (mannosidase alpha class 2B member 2)
- MNS1 (meiosis specific nuclear structural 1)
- NAA50 (N-alpha-acetyltransferase 50, NatE catalytic subunit)
- NACA4P (NACA family member 4, pseudogene)
- NEK4 (NIMA related kinase 4)
- NHEJ1 (non-homologous end joining factor 1)
- NOTCH1 (notch receptor 1)
- NUCB2 (nucleobindin 2)
- PEX2 (peroxisomal biogenesis factor 2)
- PNOC (prepronociceptin)
- PRELID3B (PRELI domain containing 3B)
- PSKH1 (protein serine kinase H1)
- PTER (phosphotriesterase related)
- RAB11FIP1 (RAB11 family interacting protein 1)
- RAD51AP1 (RAD51 associated protein 1)
- RALA (RAS like proto-oncogene A)
- RDH14 (retinol dehydrogenase 14)
- RELB (RELB proto-oncogene, NF-kB subunit)
- RMND1 (required for meiotic nuclear division 1 homolog)
- RNF122 (ring finger protein 122)
- RPAP3 (RNA polymerase II associated protein 3)
- RPL23AP32 (ribosomal protein L23a pseudogene 32)
- RWDD3 (RWD domain containing 3)
- SAR1B (secretion associated Ras related GTPase 1B)
- SDHAF3 (succinate dehydrogenase complex assembly factor 3)
- SERPINB2 (serpin family B member 2)
- SH3YL1 (SH3 and SYLF domain containing 1)
- SHCBP1 (SHC binding and spindle associated 1)
- SLC39A1 (solute carrier family 39 member 1)
- SMNDC1 (survival motor neuron domain containing 1)
- SMU1 (SMU1 DNA replication regulator and spliceosomal factor)
- SREBF1 (sterol regulatory element binding transcription factor 1)
- SRP9 (signal recognition particle 9)
- STK39 (serine/threonine kinase 39)
- SUZ12P1 (SUZ12 pseudogene 1)
- TCTN2 (tectonic family member 2)
- THUMPD1 (THUMP domain 1 NAT10 acetyltransferase adaptor)
- TJP2 (tight junction protein 2)
- TMEM165 (transmembrane protein 165)
- TMEM267 (transmembrane protein 267)
- TRAPPC11 (trafficking protein particle complex subunit 11)
- TRMT11 (tRNA methyltransferase 11)
- UBA3 (ubiquitin like modifier activating enzyme 3)
- USP6 (ubiquitin specific peptidase 6)
- WDR19 (WD repeat domain 19)
- WDR5B (WD repeat domain 5B)
- WDR82 (WD repeat domain 82)
- WWP2 (WW domain containing E3 ubiquitin protein ligase 2)
- XAF1 (XIAP associated factor 1)
- ZNF107 (zinc finger protein 107)
- ZNF140 (zinc finger protein 140)
- ZNF408 (zinc finger protein 408)
- ZNF767P (zinc finger family member 767, pseudogene)
- ZZZ3 (zinc finger ZZ-type containing 3)
